# GRHPR

Organism: Homo sapiens
Source: Harmonizome dataset CM4AI KOLF21J CRISPRi Gene Perturbation Atlas
Set type: gene perturbation
Association: gene-gene perturbation associations by differential expression of gene A following perturbation of gene B
Measurement: gene expression by RNA-seq

glyoxylate reductase/hydroxypyruvate reductase. This gene encodes an enzyme with hydroxypyruvate reductase, glyoxylate reductase, and D-glycerate dehydrogenase enzymatic activities. The enzyme has widespread tissue expression and has a role in metabolism. Type II hyperoxaluria is caused by mutations in this gene. [provided by RefSeq, Jul 2008] (NCBI Entrez Gene Database, 9380)

Increased expression (250):
TOP1MT, SCN2B, TXNDC8, TNFRSF6B, PGAM4, DNASE1L2, UNC13C, TM4SF20, TNFSF15, OR10A6, EPB42, HBA1, XAF1, DUXB, CHRND, COL19A1, GJA9, CCDC116, TMEM212, FOLR1, LILRA4, CEMP1, ASB15, SLC5A1, FAM167A,
LCE1C, DSG3, PAX6, GNAT3, C1orf146, PROX2, RGPD4, MOGAT3, MAGED4, TREML2, NAA11, DIO3, NMS, LGALS4, CACNG1, OR13C3, NOTUM, PAX7, SIGLEC1, LRG1, OLFM4, TLX2, NEU4, MYOM2, CA6,
SLC9C2, OTUD6A, BSX, FAM181B, OR1R1, JAML, MINAR2, CCDC9B, TCERG1L, DUSP9, KRT83, ABCC11, IQCF1, TNFSF8, BDKRB1, XKR3, VXN, MPIG6B, IHO1, CIMIP2B, OR56B2, IRF2-DT, AGA-DT, CSP2, CIMIP3,
H2BK1, SMIM45, FYB2, LHFPL7, MUCL3, TSPAN8, KRTAP7-1, TMCO2, ULBP1, CATSPER3, IDO2, OR51B5, AXDND1, OR9H1, ZNF280A, CFAP99, DMP1, ACTL10, DNASE2B, RNF113B, APOBEC4, NDP, MROH5, PRG4, FRK,
PABPC1L2A, OOSP1, RBM44, PLB1, GLIPR1L2, S100B, C1QL2, ACTL8, DNAJC22, APOH, CCL22, LYZ, HAMP, RGS13, CDC20B, DLX3, LCN9, CCL17, FBXO39, KIF4B, PRSS55, ZNF474, C2CD4D, KRT17, TCAP,
MBOAT4, SLC38A3, C2orf66, GOLGA6B, NT5DC4, KLK3, KLK7, SERPINA6, SST, CHI3L2, HRCT1, SLC22A24, EGR2, KCNV1, MCCD1, F2RL3, NPBWR1, CRYBA4, SLC4A1, APOC3, EMP1, FGR, C22orf42, CATIP, TBC1D28,
PRR22, SFTA2, CXorf58, OTP, CD226, SERPINB8, FAIM2, GALNT5, FGL1, RBP4, EOMES, OR51I2, CRTAM, GSDMA, OR52N4, LOC102724877, PDK4, GOLGA8T, SGCA, PRSS21, ZPLD1, SCN3A, AQP1, MLC1, KCNJ15,
PATE2, CSF1R, RORC, FUT6, LST1, LAMP3, SLC51B, ANKRD2, LY6G5C, AQP3, ZNF547, SCG5, STEEP1, TLCD5, LSM12, NRROS, CNIH1, SH3GL1, ZNF585A, SLC16A3, MPHOSPH10, NRCAM, EPM2A, FNDC3A, PLCL1,
CCER2, MYH7B, ENTPD3, C19orf67, NAT2, FTCD, GNPAT, REEP6, HCST, EID2B, NPSR1, CHD1, ABCC5, GFUS, H2BC26, PRDX4, BAP1, RALBP1, SS18L2, PNMA8C, MORN2, SHISAL2B, SRRM2, GORASP2, TMEM9B,
CCDC186, SYAP1, ENPEP, FILIP1, APOC1, RBBP7, CLASP1, GGA1, MIF4GD, JAGN1, GPANK1, RBMS3, MAP2K5, MOSPD3, CACYBP, GLT8D1, NUFIP1, ARHGAP21, FOXRED2, VIPR2, PCTP, STAC, AP3M1, CEP112, FGF1

Decreased expression (112):
- TPPP (tubulin polymerization promoting protein)
- SDSL (serine dehydratase like)
- CYP3A43 (cytochrome P450 family 3 subfamily A member 43)
- GJA3 (gap junction protein alpha 3)
- EIF3CL (eukaryotic translation initiation factor 3 subunit C like)
- CCR9 (C-C motif chemokine receptor 9)
- DAND5 (DAN domain BMP antagonist family member 5)
- PCDHA5 (protocadherin alpha 5)
- SMIM22 (small integral membrane protein 22)
- PHOSPHO1 (phosphoethanolamine/phosphocholine phosphatase 1)
- CACNA1G (calcium voltage-gated channel subunit alpha1 G)
- ENPP3 (ectonucleotide pyrophosphatase/phosphodiesterase 3)
- SPDYE2B (speedy/RINGO cell cycle regulator family member E2B)
- F7 (coagulation factor VII)
- PRDM1 (PR/SET domain 1)
- HAS1 (hyaluronan synthase 1)
- DNAH2 (dynein axonemal heavy chain 2)
- RFPL3 (ret finger protein like 3)
- PDZD9 (PDZ domain containing 9)
- LOXL4 (lysyl oxidase like 4)
- ASCL2 (achaete-scute family bHLH transcription factor 2)
- LPA (lipoprotein(a))
- GPRC5D (G protein-coupled receptor class C group 5 member D)
- C17orf107 (chromosome 17 open reading frame 107)
- PCDHB11 (protocadherin beta 11)
- KCND3 (potassium voltage-gated channel subfamily D member 3)
- ITIH6 (inter-alpha-trypsin inhibitor heavy chain family member 6)
- KCNG2 (potassium voltage-gated channel modifier subfamily G member 2)
- ACER1 (alkaline ceramidase 1)
- CYP2F1 (cytochrome P450 family 2 subfamily F member 1)
- SLC14A1 (solute carrier family 14 member 1 (Kidd blood group))
- SHOX2 (SHOX homeobox 2)
- H3-7 (H3.7 histone (putative))
- KLK15 (kallikrein related peptidase 15)
- GRHPR (glyoxylate and hydroxypyruvate reductase)
- CEP85L (centrosomal protein 85L)
- RASIP1 (Ras interacting protein 1)
- GRAMD2A (GRAM domain containing 2A)
- SP4 (Sp4 transcription factor)
- ZNF846 (zinc finger protein 846)
- TPO (thyroid peroxidase)
- PTCH2 (patched 2)
- ZNF613 (zinc finger protein 613)
- PPP1R12B (protein phosphatase 1 regulatory subunit 12B)
- ACAP1 (ArfGAP with coiled-coil, ankyrin repeat and PH domains 1)
- SIAH3 (siah E3 ubiquitin protein ligase family member 3)
- STX19 (syntaxin 19)
- BEST4 (bestrophin 4)
- ATXN7L3B (ataxin 7 like 3B)
- ACAT1 (acetyl-CoA acetyltransferase 1)
- TTLL6 (tubulin tyrosine ligase like 6)
- C14orf93 (chromosome 14 open reading frame 93)
- PKP4 (plakophilin 4)
- PLK1 (polo like kinase 1)
- HMX2 (H6 family homeobox 2)
- ZNF589 (zinc finger protein 589)
- AUP1 (AUP1 lipid droplet regulating VLDL assembly factor)
- FAF2 (Fas associated factor family member 2)
- PURG (purine rich element binding protein G)
- CTPS2 (CTP synthase 2)
- H4C12 (H4 clustered histone 12)
- KIZ (kizuna centrosomal protein)
- SMTNL1 (smoothelin like 1)
- LINC02560 (long independently transcribed non-coding RNA 2560)
- ECSCR (endothelial cell surface expressed chemotaxis and apoptosis regulator)
- PADI2 (peptidyl arginine deiminase 2)
- TTLL3 (tubulin tyrosine ligase like 3)
- ZNF157 (zinc finger protein 157)
- MFGE8 (milk fat globule EGF and factor V/VIII domain containing)
- ARID5B (AT-rich interaction domain 5B)
- CASP6 (caspase 6)
- NKAIN4 (sodium/potassium transporting ATPase interacting 4)
- CBR4 (carbonyl reductase 4)
- CXCL5 (C-X-C motif chemokine ligand 5)
- SERPINB6 (serpin family B member 6)
- TMEM63B (transmembrane protein 63B)
- LYST (lysosomal trafficking regulator)
- HLA-DMB (major histocompatibility complex, class II, DM beta)
- C1orf202 (chromosome 1 open reading frame 202)
- RASD1 (ras related dexamethasone induced 1)
- CFAP221 (cilia and flagella associated protein 221)
- SMC4 (structural maintenance of chromosomes 4)
- ECHS1 (enoyl-CoA hydratase, short chain 1)
- DERL3 (derlin 3)
- RSL24D1 (ribosomal L24 domain containing 1)
- PLA2G4B (phospholipase A2 group IVB)
- CALN1 (calneuron 1)
- SSC5D (scavenger receptor cysteine rich family member with 5 domains)
- PWP1 (PWP1 homolog, endonuclein)
- TSLIG3A (tRNA splicing ligase complex subunit 3A)
- B3GNT2 (UDP-GlcNAc:betaGal beta-1,3-N-acetylglucosaminyltransferase 2)
- ZDHHC19 (zDHHC palmitoyltransferase 19)
- BRWD3 (bromodomain and WD repeat domain containing 3)
- PHOSPHO2 (phosphatase, orphan 2)
- TPCN1 (two pore segment channel 1)
- LAPTM4A (lysosomal protein transmembrane 4 alpha)
- F2RL1 (F2R like trypsin receptor 1)
- DNTTIP2 (deoxynucleotidyltransferase terminal interacting protein 2)
- MAD1L1 (mitotic arrest deficient 1 like 1)
- PRKAR2B (protein kinase cAMP-dependent type II regulatory subunit beta)
- N4BP3 (NEDD4 binding protein 3)
- PRRG4 (proline rich and Gla domain 4)
- TJP2 (tight junction protein 2)
- GEM (GTP binding protein overexpressed in skeletal muscle)
- ZNF567 (zinc finger protein 567)
- CMTR2 (cap methyltransferase 2)
- PLAC8 (placenta associated 8)
- ABCA2 (ATP binding cassette subfamily A member 2)
- NLRC4 (NLR family CARD domain containing 4)
- GPHRB (golgi pH regulator B)
- COQ6 (coenzyme Q6, monooxygenase)
- POT1 (protection of telomeres 1)
